# GABRB3 knockdown 96h PC3

Organism: Homo sapiens
Source: Enrichr library L1000 Kinase and GPCR Perturbations
Set type: genes differentially expressed after knockdown, knockout, mutation or overexpression of the named gene
Resource: https://clue.io/

Up-regulated or higher (300):
TTTY2, GPATCH4, ID1, ELOA2, AGGF1, MAP2K1, RMC1, RBM48, KIAA0087, CD44, SIGLEC6, RBM4, EPO, CNGA3, SLC9A2, GABRA2, CIC, HEXA-AS1, GNAO1, RHD, KRT38, SAMD14, IGHMBP2, GIT2, PCDHGA3,
CRYBB1, ADISSP, PRF1, SNX16, MNS1, TAB2, ENOX2, ASIC2, TPSG1, TRAF6, KCNK10, PPIEL, DUSP21, EPM2A, ATP6AP2, ZNF771, SPARC, COX6B1, ROM1, CCDC69, C11orf71, AMZ2, UBR2, RCC1, SSX3,
HOXC5, INPPL1, NELFA, ZNF79, USP21, CRYBB2P1, KMT2D, IVD, CLCN7, PTCD2, DNAH7, MYO15A, CARD10, RDH5, PDLIM4, BTBD18, CCDC93, SNTA1, FGF20, SLC20A2, GPR50, GPATCH2, MMP1, REM1, MKI67,
PCGF1, DPY19L1P1, WDR19, KRT19P2, DLG2, PPCDC, PCDHB1, LINC00260, SPR, ABRAXAS2, AMH, TM2D1, RTF1, TBC1D29P, ZFY, AFF3, WIPI2, CDK5RAP1, KLHL27, TJP3, LPAL2, MECP2, ISL1, H2BC15, KLHL4,
KLF5, RLBP1, AGRP, KRT36, ARHGAP26, ELAC2, RARS2, GOSR1, RUVBL1, CCDC28A, SAMD4B, SIRT5, CADM4, TRAPPC9, CDK20, EDC3, PLA2G10, ACSS3, ITIH4, FSHB, NEUROG2, PRSS12, SEMG2, CUL7, OR11A1,
DCAF13, GRPEL1, RBM26, OSBPL7, WNT16, MAP2K5, DYRK1B, PGS1, RETSAT, RPA4, MYLIP, CADPS2, ZNF770, LOC100287483, HDAC3, DNALI1, GSTO1, DDX43, ELMO3, IFT27, RANBP10, ACOT11, ADGRG2, KCNQ2, AHR,
DHRS1, GRM1, MOGAT2, PRRG3, MPI, RWDD2A, SLC16A8, AMBRA1, FRMD4A, KDM7A, RNF32, LOC100507630, NR2E1, ATN1, NOS1, MAPKAPK5, ACVR1B, NPPC, C22orf31, CNOT8, DNAI7, CHMP1A, CD4, SNHG3, AVIL,
MRPS31, DRC8, PHLDA3, HMGXB4, BIN3, FOLR2, WRN, IGFBP3, MINDY1, OCA2, MBNL3, KCNQ1, ABCD2, TMSB4Y, PLA2G4C, DCAF4, PIGV, MYL9, MECOM, RARB, TIAM2, RANBP9, MICU1, APC2, PDX1,
MOCOS, SLC9A5, C1orf216, DRC11, VPS13D, UTP11, SNX1, RAD51B, KCTD14, ATP5MG, LOC100507424, HDAC11, CHRNG, PRAMEF10, JPH3, ZNF76, XKR8, PPARD, INTS12, TBX19, SMIM2, NR3C1, WASF1, MRPL28, DIPK2B,
RSL24D1, LINC00652, RAB40AL, NASP, TNIP2, CD209, AIRE, MGAT5, SLC4A3, TRIM23, TRAF3IP2, NUFIP1, ASIP, IL12RB2, RNF8, STN1, AP3B1, KIF17, DNAJC9, ESS2, AGO3, ID2B, PEX3, GTF3C1, MGAT4A,
ZFHX2, TMOD1, COL9A2, AURKA, SLC9A3, KLHL36, MAP3K13, RHEB, ABCC9, SAP18, MASP1, GDNF, RAP1GAP, PTPN11, UBXN2B, ATP2B3, EPCIP, ASB1, NR4A1, TBC1D8B, TUBB4A, FGF8, MAP3K12, GBX1, RUVBL2,
SMG6, ZSCAN2, ABL1, NUDT13, IGHA1, BICRA, MYH15, PCDH8, CPLANE2, CAMKK2, SERPINA3, DIO3, ABO, ZFP36, CFAP46, MAP1LC3C, PSMD10, TFIP11, ZNF385D, HOXD11, RAB4A, MED20, GPR12, GPRC5D, SKIC8

Down-regulated or lower (300):
EIF2B4, PPP1R17, BUB1, SLC9D1, LRRC61, RRP9, SETD4, OR7E156P, MCCC1, SLC17A1, ANAPC13, CLEC16A, TMED10, TBXAS1, HTR3B, PLXNB1, GJA8, NPEPL1, CHERP, AFDN, SOX14, GRIP1, TRPA1, TRPC7, ATXN10,
THPO, OR1F1, RANBP17, TRBV10-2, EXOG, NCOR2, KIF1C, DNAJC3, SLIT3, LRRC3, PRKN, MPPED1, RASSF8, ZNF764, MPC2, MYCN, TREX2, SEMA4A, SLC19A3, SLC6A2, PMS2P1, HSPA5, EDEM3, LRFN3, ZNF639,
MEGF6, GDAP1L1, ABCC4, BASP1, PBOV1, ARID3A, F5, CD80, PUF60, FCHSD2, UFSP2, TOLLIP, TMEM50A, G3BP2, RALB, ITGA4, RASA3, MAFK, B4GALT7, NEUROD2, DR1, NRTN, ALDH2, FGF16, ZP2,
DCAF17, LNPEP, ZC3H11A, SEC24D, TIMM9, AOC2, CYP2A7P1, SIM1, CDC27, JMJD7, ZBTB7C, PRM1, HCFC2, NRXN3, KLF12, SCN9A, DKFZP434A062, P2RY6, PAX1, RNF7, DOCK9, CCDC177, TMEFF1, TBX5, MRPL20,
SACM1L, OSTF1, RCAN3, DKK3, IL12A, ZNF174, GSTCD, CHRM2, YIPF1, KIAA0040, NIN, RNF38, MYRF, CHRD, MYL10, MTMR3, CHPT1, PKD2L1, KYAT3, AQP6, RMI1, LDHAL6B, DSCC1, IFNA7, SYNGR1,
GABRA3, GLRA1, COA4, NEUROD4, PRPSAP2, SRSF5, SLC25A42, SLC22A2, TDRD1, CCDC33, HTR7P1, NUCB2, DYNLT1, CROT, OAZ3, RASA1, MYT1, TBL1Y, NQO2, TRDMT1, COL4A1, PIDD1, CBL, CHAC1, PCDHB8,
MAN1A2, ITGB5, SLC24A2, LYPD1, PSMB6, CORO1B, FOXA1, PRRG2, SLC66A3, AGRN, EYA3, CACNG2, HSPA8, RNF31, GAL3ST1, ACTN3, INSR, IL36G, TRIM68, FGF7, GNRH2, LOC100294145, LDHB, ASMT, UBR5,
ZBED1, RAB40C, THOC7, ZNF207, SRPX2, FUBP1, BMP3, UBE3C, ABCB8, ATP2C1, CD40LG, AURKC, DIO2, SLC19A4P, OR52A1, SORT1, BID, DZIP3, MPZL1, CUL4B, SLC22A11, IFI35, GLI2, ROBO4, GABRQ,
IFT122, CA9, PPIL2, NTN3, ITGB1, MFF, PGK2, TNFSF18, PSPH, PTPN22, IGHG1, HTR4, ARID3B, CLN3, P3H2, METTL13, RNF138, CNN2, HAND2, HIPK2, OR2J2, POMT2, FGF23, B4GALT1, OSTM1,
SCN7A, TAS2R8, DSTNP2, NPY6RP, DAD1, GRID2, COG2, FGF18, GRK3, PHLDB1, AVP, CENPO, KIR2DS1, NUP88, PAFAH1B1, EMC1, PUM2, KIAA0319, CFB, EEF2KMT, SNTG2, CCDC134, CCL17, MLL4, NOS1AP,
ILK, GRM5, FAM163A, SLC22A17, ACR, TBC1D1, TRIM46, PPP6R2, ATP5IF1, KHNYN, RAD51, CTSD, SLC4A7, NRL, STAT2, PARK7, ANO2, SP1, H2AZ2, TTC22, VARS1, NXPH3, TCN1, NAA15, GSTP1,
EPHX3, TJP1, JPH2, DSC1, DNAJC13, ADAM18, TNP2, PPM1F, CNKSR2, UNC93A, PTDSS2, SMO, VPS54, OPRD1, CYP4A22, STAP2, ATP6V1D, CCT6A, PPM1B, CHM, NCBP1, TSSK2, SBF1, IL4, DICER1
